CPC003 PC3 24H-doxorubicin hydrochloride-10.0
Homo sapiens, Enrichr library LINCS L1000 Chem Pert

Set type: genes differentially expressed after treatment with a drug or compound
Resource: https://clue.io/

Up-regulated or higher (123):
GTF2E2 ZNF132 TWF2 CACNA1D APPBP2 CCNA2 GBE1 NPM1 KCNMA1 FOXM1 MYC PURA NOX4 NPR2 JAK1 GLS MEIS3P1 TGM2 CCHCR1 GJB3 AHI1 OPRPN POU3F2 ATP2B2 CA5BP1
PPP1R10 APMAP RTN3 RAB3GAP2 MAP2K2 ZZEF1 PNP PKLR NOTCH2 AK2 LST1 NRP1 CDKN2A HUNK SLC38A7 SIRT3 ERBIN NOS2 ACKR4 ASPH KCNA10 EPHX2 C2orf68 CLCN4 IGFBP1
ZMIZ1 TEAD3 LMX1B ATP5MJ CDC14B ATP6V0A2 ZNF329 TMEM230 EPS15 GYG2 TBC1D9B GRM5 ICOS DSTNP2 ATP2B3 APOE TM9SF1 KIF18B DYNC1LI1 ITCH C2CD2L HLA-DRA THAP12 PRDM9 AICDA
TAF4 ENPP1 CTAG2 AKR7A2 TCP10L3 NCR3 ATP6V0A1 COPS7B ARHGAP33 NR4A3 GMFB PAGR1 DLGAP2 MELK PATJ NBR1 TG COCH HTR5A PRKCI DKFZP434A062 TBC1D1 KCNJ1 ZZZ3 C6orf62
LUM PRLH PRR14 TMEM38B CASP1 ATXN1 PDE4DIP DPT UBE2C ALDH3A2 IL16 MFNG IBTK CEND1 OR7C1 KCNA2 PTPRJ ARSD JUN COPS8 CALU SPP1 DKK3

Down-regulated or lower (113):
COMMD4 IFNA2 CARMIL1 BECN1 MISP SH3BP5 FBXO11 ARPP19 CDC14B TCERG1 SCAND1 GFPT1 MVB12B CD81 CDK6 DMAC2 CLN3 EIF2B3 BABAM2 CAPNS1 CFAP410 GPR161 AKR1C1 ATP5MG ERGIC3
NRAS ASMT CACNB1 PYGL AFF1 NPRL2 COMT OARD1 ILK DLEC1 CEP97 CDX1 OXCT1 ACSBG1 LINC01565 OPLAH DAXX GTF2A1 STXBP2 DENR CDK8 CCL18 FIS1 TERF2IP CLEC4M
PRR15L AMACR APEH CCL5 ANKRD12 EHMT1 ABCA2 ABHD2 NALF2 YJU2 CREB1 OTUB1 CYP1A1 C2CD2 AURKA COL19A1 BMP7 LRP10 APAF1 EPHA3 CAMKK2 DTNA EVX1 CBX5 CLDN7
DYNC2LI1 BHLHE40 BCL2L10 GFI1B GAP43 EGOT RASSF2 FNDC3A HLA-DMA SCRN1 CAPRIN1 CYLD ATP6V1D PRR7 EP300 ATF6 EVA1B NNT FHL1 UBE3C MPP3 AMMECR1 CCDC106 UTP25 ADAM28
ERVMER34-1 CD46 ASAP3 CEACAM5 SOCS2 COASY ARHGAP25 CHRNG ATXN7L1 CARD10 APOBR STAT5B DICER1
